Organism: Homo sapiens
Source: Enrichr library LINCS L1000 Chem Pert
Set type: genes differentially expressed after treatment with a drug or compound
Resource: https://clue.io/

Up-regulated or higher (9):
- ARHGAP11A (Rho GTPase activating protein 11A)
- IGFBP1 (insulin like growth factor binding protein 1)
- ZWILCH (zwilch kinetochore protein)
- WWC2 (WW and C2 domain containing 2)
- BEX4 (brain expressed X-linked 4)
- CHMP4A (charged multivesicular body protein 4A)
- COPS7B (COP9 signalosome subunit 7B)
- BMP15 (bone morphogenetic protein 15)
- BBIP1 (BBSome interacting protein 1)

Down-regulated or lower (23):
SLC26A1, BHLHE40, CAPZA2, ATRX, CDKN2D, TP53, ACSBG1, TRIM2, ATF1, BRF2, HNRNPH2, CRYZ, ARID4B, AKT1, DNAI2, AMACR, MYBL2, BICD2, OGT, IL16, SMNDC1, RREB1, CCL19

Set: CPC014 PC3 24H-BRD-K79404599-10.0
